# thioproperazine-2236

Organism: Homo sapiens
Source: Harmonizome dataset CMAP Signatures of Differentially Expressed Genes for Small Molecules
Set type: small molecule perturbation
Association: gene-small molecule associations by differential expression of gene following small molecule perturbation
Measurement: gene expression by microarray

Increased expression (98):
ACRV1 OR12D3 CFDP1 HIPK2 BCL2L10 IRF8 TRD PLCD1 RAB40AL COXFA4L2 VNN2 ARTN SKIL ACTC1 ZSWIM1 ZSCAN18 PARD6B TRA2A RAD52 MAP2 PCDH12 ARHGAP44 XRCC2 HTR4 SNCG
TBCD NR4A1 UTP18 PLXNB3 SUGP1 POU5F1B INSIG1 FABP2 RORC PITX1 ERCC4 SFI1 EPX RABGAP1 MUC5AC FKRP RB1 XPNPEP1 OR10J1 TAOK1 SPINK1 RLN1 AGFG1 HOXB9 NPC1
DPY19L1 DOCK10 ELOA2 USP12 GAS7 MYH14 NEAT1 COL5A2 CAMK2B RHBG LDLR FAM30A CYP4F2 BTRC KPLCE CALCR FLOT1 GYPB MOBP SORBS2 MAF POLR1F COMMD4 UPK2 PSAT1
APOBEC3C DIMT1 N4BP2L1 POM121L9P DOK3 DGCR8 RABGAP1L BICDL1 H2BC15 C3 ZDHHC17 RASA3 CTF1 KLHL20 DIS3 NF2 ELOVL5 CLEC4E PLEKHF1 LINC00216 SLCO2A1 RMND5A SCN5A

Decreased expression (98):
SLC9A8, EXTL3, PITPNM1, VWA1, ITPKB, ADAP2, FLJ11710, ZBTB33, PRODH, FBXL7, RAB40C, ANKRD7, RPGR, ERCC6, FANCE, KDM8, PIGN, EGFL7, SCAMP4, OR12D2, BFSP1, OTUB2, RNF208, CDH10, MICAL1,
TBX19, C11orf68, IRF7, PACS1, TMPRSS4, NIPAL2, INF2, CD34, SLC35C1, TARP, CCNO, CD82, STX1A, PARG, ARHGEF1, SF3A2, C19orf73, UPK3B, RIN2, GPX2, PLEKHB1, NDE1, LRP2, PIP5K1A, PGP,
IRF2BP1, ETNK2, ZNF532, POM121, C8ORF60, ABCA12, FGL1, PALM, CDC42EP1, PHC1, ZNF205, WNT10B, IFT54, NALF2, ZNF324, NECTIN3, KIAA0319L, CCP110, XYLT2, JUNB, RAB3IL1, ITGA3, OAS3, MICOS10P1, CCT6B,
LHX1, KLHL25, BMP15, IL4R, GPR27, AP1S1, POMT2, ZNF37BP, DOC2A, GNG4, DGAT1, STMN3, ACTG2, KIF13B, ATAT1, MUC3A, CD3D, GADD45G, DPY19L1P1, FLT4, CLBA1, ABTB2, DTX2
